Organism: Homo sapiens
Source: Enrichr library RummaGEO DrugPerturbations 2025
Set type: genes differentially expressed after treatment with a drug or compound
Resource: https://rummageo.com/

Up-regulated or higher (1578):
RTN3, SEZ6L2, AMBRA1, SPRED3, CDC50A, JUP, COX4I1, RPS18, LENG9, ZCCHC7, DCTD, HECA, HLA-E, ZCRB1, IL18, TVP23B, GPR75-ASB3, METTL5, KDELR1, RFNG, TSPAN15, FTH1, EDF1, DIAPH2, TRAF7,
NR4A1, HDLBP, ZNF787, MTHFD2, PIM3, LDLR, EIF4B, PCNP, RNF130, ZNF277, HADHB, RNF145, CSNK1G3, MLPH, GHITM, FLOT1, TIMM10B, TSPAN13, PTK2B, LITAF, HM13, MAGED2, PNKD, EIF4A2, RPL15,
S100A9, RPS3, ETV4, PTP4A2, TSPAN7, TMED10, PDCD5, SLC25A43, CFH, SNU13, GABARAPL1, TSR2, MRPS34, CUX1, RSL24D1, TSPAN4, OSTC, MIEN1, PHF21A, SH3GLB1, DDB2, CDH24, ARF4, CSF1, CAMK2D,
STK26, SERPINB1, RAB3B, VCL, EPAS1, LYPD1, CLDN12, NUPR1, MYEOV, CMC2, DMAC2, SRI, DNAJA3, ARFGAP3, MAP2K5, ATF3, ZNF496, MSMO1, STX5, ABHD14B, RPL13A, LAMTOR4, TMEM183A, FSTL4, IGFBP4,
LIN7A, ZNHIT1, CKS2, CORO1B, ABHD4, PTTG1IP, BLVRB, TMUB2, DHCR7, MANBA, CTBS, RNASEH2A, CD55, PTPRM, MLXIPL, AP1S1, EVA1C, GGT7, CCDC28A, ZNF561, PTPN12, CITED4, BAX, STN1, RSL1D1,
SSR4, UBC, PAPSS2, MIDEAS, BNIP1, ETNK1, TCIRG1, TMEM38B, MRPL13, COX6A1, SREBF1, CYSTM1, UBE2L6, NDUFA10, RAB4B, ARHGAP5, PON2, SEM1, FBXO7, CAPNS1, PIK3IP1, HERPUD1, GARS1, MFF, CUL4B,
SEC24D, SBNO2, IL13RA1, TMCO1, HSPD1, FGD6, GPD1, COL4A6, PBX2, PLP2, BTBD10, ATXN2L, ITGB2, DAD1, MEF2D, MICU1, SPATA20, CEBPB, ACSL1, ITPRID2, KRT10, SERF2, CEBPG, TMEM230, STRA6,
ATP8B1, TTC13, YIPF6, ZBTB43, KIFC3, DOCK9, CHMP1B, SDK2, PTPRU, B3GNT3, GPX2, KIF21B, SSR1, PYCR1, KLF10, ERLEC1, JUND, NCAPG, GRID1, BASP1, ZP3, PHLDA2, SGCE, BCAP31, FDFT1,
FEZ2, FAF1, NHERF2, C1orf122, CYP51A1, RAB3A, SQSTM1, PDIA5, PROS1, TAC4, MCL1, CALU, TMEM167B, DEDD2, YPEL5, FCHO1, CYP2S1, NEGR1, ST6GALNAC4, IQSEC2, KCNJ11, KMT5B, PPP1R3F, CORO2A, BTN3A3,
BLVRA, PCBD1, ATP5PD, FOXN2, RALB, DYM, EIF2S2, RPS15, STEAP2, KLF16, RPL32, PPP3R1, TRMT112, SARS1, RCE1, TOM1L1, ACBD3, MEAF6, RPL31, PRX, MPZL1, SNRPE, FBXO27, HIGD2A, FN1,
PAM16, RPS21, TSEN15, TGM2, CDK2AP2, RRAS, UBB, PQBP1, MED8, LIMCH1, PPP1R13L, TPRA1, HBEGF, LIF, CD320, FUNDC2, EREG, NDUFS4, LRPAP1, NDUFA1, FXR1, REXO2, GADD45B, SELENOS, TFE3,
FXYD5, NPM3, XPR1, HIBADH, SLC39A7, PECR, PSMB7, RPS19, WIPI1, ZMAT3, APIP, AEN, NOTCH3, TIMM17B, LONP1, NIPSNAP2, BCL2L1, EDA2R, ARPC2, TMEM59L, DBI, FAM114A1, DAND5, IFT20, RNASEK,
SLC35A2, HOMER2, ABCC3, POLR3D, SUSD6, MAP3K10, TGFB1I1, SMG9, CD63, RPS10, HSPB8, ERC2, TNFAIP3, RPL28, TM4SF1, DHRS4L2, VGLL3, CLSTN1, PATL1, RNF187, TMEM256, DELE1, YOD1, NDE1, ITGA10,
PDCD2L, PRDX5, PRDX3, COQ10B, FYB1, TMEM214, ABCB7, GRAMD1A, ABHD3, SULT2B1, RPS12, PHGDH, EMD, SIL1, CD44, ELF3, SLC20A1, PER1, USB1, MAN2C1, CISH, HEBP2, HERC4, RPS11, YBX1,
PLPP3, ADGRG1, TGFB1, GDNF, PTGES, APP, STAC, PDZK1IP1, COBLL1, RDH11, RPL10A, LGALS3, FIBCD1, IAH1, RHBDD2, DVL1, PGM3, POLR2C, TWF1, UBE2D2, CHPT1, COX5B, RAB1A, EPS8L2, C1S,
NFKBIL1, PLCE1, FUCA2, KLHL21, RBM15, SMIM11, NMD3, LTBP3, IL10RB, SAT2, BICD1, KDM5C, HSPA8, MISP, RBIS, TMEM14C, LAMTOR2, SEC63, RAB15, HSD17B11, P2RX4, CSRP1, PFDN5, LMNB2, TNFRSF1A,
ATP5MK, TMEM258, GSTP1, ITGA3, TGIF1, MBOAT7, RTN4, HPSE, ZMYM5, GIPC1, PM20D1, ID2, RIPK2, NAB2, SDCCAG8, COX17, DCUN1D3, ANAPC16, NT5C3B, GNAI1, PTOV1, ZC3H15, CREBRF, S100A6, GPC1,
MAOA, CDA, SPINT2, TPM4, FBXO22, CLASRP, RPS6, KTN1, CERS4, CREG1, HPCAL1, GUK1, NUDT18, FUBP1, KDELR3, TBCA, DUSP10, TSC22D3, TMEM120A, ZFP36, PCDHB16, RAP1GAP, ERMP1, ITM2C, HADHA,
EMP3, RNF223, PTGS2, MYG1, FOXK1, TKT, PPIB, ADSS1, MAFK, IFI30, RAB32, FCGRT, ZUP1, COL18A1, CHMP5, PCNX2, HS1BP3, VAT1, UPP1, PLEKHB2, NDEL1, CBX4, NFKBIE, MKNK2, CDPF1,
EMP1, NOB1, OLA1, RPS28, RRM2B, UXT, MRPS24, KLF9, TNFSF9, NPC2, RPL27, MAZ, RNASEH2B, NDUFB1, CTNND2, SRP19, RPL19, TPD52, WSB2, TRIB3, MTHFD1L, PI4K2A, TFG, DSCAM, GABARAP,
MPST, RACK1, HDAC5, MOGS, RPN2, TMEM134, HDDC2, DDX50, SLC35F3, UBE2R2, PFDN4, CD68, ATP6V1F, GPRIN3, RPL41, ANAPC11, TMA7, RGS3, CHCHD5, PPP1R14A, PACS1, CD9, ATP2A3, IFITM2, CNPPD1,
USP39, MPC2, PRICKLE3, ASS1, EIF2D, UQCRH, POC1B, KYAT1, RHOC, SFTPA2, RPS4X, DNAJC12, RXYLT1, CTSZ, ATP1A4, NDFIP1, CCT4, AGAP3, SLC12A4, LRRC8A, DNAJC4, USP4, PARK7, JSRP1, LTAP1,
RPL9, AGR2, EEF1G, SFT2D3, CYRIB, RPL37, IPO7, ID3, COLGALT1, HSP90B1, RPL39, PIKFYVE, ITGB5, ABI2, GGH, ANXA2, PGM1, B4GALT1, AKR1C2, MICA, EGFL7, RPS23, SMAP1, GDF15, NDUFA13,
FAU, IER5, RPL23, NR4A3, RPSA, MRPL34, FAM177A1, PPP2CB, PWWP2B, RAD23B, RPLP2, TACR1, LY6E, CSGALNACT2, RPL4, SDHB, UIMC1, NDUFB11, PIP4P1, CACNA1H, DDIT4, RPL35A, PAK4, WASF2, STK39,
CUTA, TRPM4, PTRHD1, CAMLG, PIR, TTC7A, RABAC1, EML2, LENG1, SUMO2, ARPC1B, GNG5, CNNM2, CFAP73, ACBD4, ITPRIP, INF2, TSEN34, NDUFA2, SYNGR2, EIF4EBP1, SULF2, SLC16A3, PHLDA3, ZFAND3,
METTL23, GATA2, EIF3M, PPP1R15B, CDIPT, PFDN2, TIPRL, BOD1, ISCU, SLC16A4, ARRB2, ITSN2, NIPAL4, SDC4, SDC1, TAF10, RHOV, ELOC, TFAP2C, MAN2A1, GORASP2, KLF3, ETHE1, SCML1, BCL3,
CAPRIN1, ACAP2, HEBP1, PKN1, TOX2, TMED2, EAF1, IFNGR1, HSD17B14, EIF3L, ATP1B3, SLIT3, LAPTM4A, KDM6A, NCK1, HINT1, UBL5, ACTR2, STARD10, OCIAD2, ANXA5, NFKBIB, CAPN7, C3, RPL8,
CYP4F12, FBXW5, TCEA1, ST3GAL5, TMEM8B, CHORDC1, CCNH, REM2, UBQLN1, TLE5, DDX10, ADIPOR1, C19orf53, ATRAID, CDC25B, RNF19B, QPCT, PPA1, VDAC2, HSD17B4, RHOA, LTA4H, PRRC1, RPS25, STK17A,
TBC1D25, SLC35F6, DDX56, VPS26C, SPSB2, TOR3A, MICAL2, RELB, F12, CLPB, DHPS, HSPB1, AK3, EIF3F, UBALD1, SSR3, MYL6, FYTTD1, PMM1, BTG3, MMD, CSTB, GOLGA8B, PDIA3, DHRS7,
KRT80, RPS15A, USO1, RPL36, SNRPD2, TMEM147, RBMX2, SPATS2, YIF1A, YPEL2, SEMA4B, GRINA, SNORC, NFKB2, AIDA, SERINC3, RWDD1, TAOK3, TCF12, POLR2L, PPP2R2A, PSMD8, MSANTD3, AREG, IGBP1,
DOK4, BAIAP2L1, PLD5, NLN, TPM2, SCARB2, CBX8, DNAJB1, NUAK2, SNRPA, MZT2B, SMIM26, TNPO1, YME1L1, MAP3K20, CYB5A, SLC1A5, ARHGEF2, CCNB1IP1, CHST11, MRPS5, MNT, LAMP2, CLK3, NRP2,
RPL3, ANG, MIDN, IRF1, MKRN1, PHF3, MRPL43, CAPN2, NME2, TWIST1, PNRC1, KDSR, GRN, SMOX, UQCRQ, PCBP2, YIPF4, DMTN, MUSK, BCAM, ARL2BP, IER3, BBC3, SEC14L1, DCAKD,
LAMB1, VRK2, SEC14L2, UGT1A6, GLRX, TPD52L1, DLGAP3, UGT1A9, RPL27A, EEF1A2, IFI16, ANP32B, CERS6, PLOD1, SYNPO, PEA15, SMIM29, KHDC4, LMAN1, ARL6IP4, ALDH18A1, CCNG1, ZNF524, EVA1B, GTPBP1,
EIF2A, RPLP1, PIGF, WBP2, NGRN, SERPINH1, TMUB1, GPX1, PVR, RHBDF1, TFPI, CP, LDHB, ETFA, CDC42SE1, LDAF1, SEPTIN10, CFLAR, PON3, CMBL, FBL, LARP6, PNPLA2, NFE2L2, AURKAIP1,
RTF2, PHLDA1, TGFBR3, KLHL15, KAT8, SLC25A6, IGF2BP2, SERINC1, ECH1, TNPO3, ALDH2, RPL11, CFDP1, NACA, ARHGEF3, P4HTM, NAP1L1, RNASET2, IFRD1, VKORC1, KLF6, EMB, LRRC23, IRAK2, GALC,
VEZT, PDZD11, PERP, NDUFA3, OPTN, SEC11A, BCAR3, RCC1, NDUFAF8, SIAH2, TAF1D, PATJ, UHRF2, ERP29, COX8A, RNF214, UBE2E3, MT1X, ICA1, CYBA, RARRES1, LTBR, PHLDB3, RCN1, HIF1A,
CALM2, TMEM87A, BCAT2, PLAU, IGFBP6, B2M, TOB1, POLR3GL, SP100, PHF5A, GPC6, MRPL10, SRP72, KPNB1, FKBP10, LOC102724428, PSAT1, MRPL44, CTSD, ITPR3, SOCS5, TBC1D2, ATN1, JTB, NDFIP2,
PLAAT3, TNIP1, FBXO44, DDX47, COX7A2L, NUCB1, VGF, SET, POFUT2, SERPINI1, UGGT2, RPL30, PCGF1, MAFF, POLD4, CHKA, EPHX1, RPS20, CIRSR, KCMF1, GNA13, SLC38A1, PROCR, CPEB4, MAN2B1,
TIMP2, MBNL2, CTSC, TWF2, NFIL3, SGSM1, CERS2, ARMCX6, P4HA1, TMSB4X, ZNF143, TMED3, MTSS2, CSDE1, B4GALT3, HNRNPL, IPO5, GAA, SLC25A37, CXADR, SOD2, POLR2I, MCU, UFM1, STX8,
KPNA4, TUFT1, SRSF4, RUNX1, KCTD13, RPL14, CXXC1, OSER1, MLLT3, ZYX, RPS27, NUDT2, TESK1, DNAJB2, ATXN2, ATP5ME, PITPNM1, EXOSC5, SPDEF, GBE1, CD164, MXD1, PLXND1, SAP18, LTBP4,
POLL, SEC31A, MYO5B, TANC2, AUP1, ATP6V0B, S100A4, N4BP2L1, SLC2A4RG, SNX31, LAMB3, EIF1, SLC25A25, XBP1, PAIP1, AKT3, LCMT1, RPS2, ZNF678, UBA52, SWAP70, HTR1D, THRA, UQCRB, CSNK2A2,
COLEC11, MUC5AC, DNPEP, RPL35, PPP1R18, NDUFS7, CLIC4, SIAH1, HSPA5, IP6K2, AHCYL2, AP3S1, MFGE8, TRIAP1, IL12A, ASNS, TMED1, INSIG1, DUSP5, EEF1A1, CHMP2A, PHPT1, APOBEC3C, NOP53, MARK4,
ATP5MJ, GRIN2B, CADPS2, MAP2K3, CAPN5, RPL34, MARK2, CYP24A1, MPG, HES4, STOM, TMEM9, AVPI1, CDC34, SYF2, ERN1, LETMD1, RNF114, NBAS, EMC7, MRPL41, HHIPL2, UBE2H, SNCG, DHRS3,
ARG2, ANXA8L1, EHD1, CNTNAP3C, MBD4, HAGH, ATAD1, ABCG2, SERGEF, MGLL, GRHPR, CCDC88B, TMEM106C, USP36, IRS2, HPGD, SLC7A7, DR1, RPL38, CCDC124, DUSP12, EEF1B2, SH3KBP1, RPLP0, ULBP1,
RFFL, ELOB, SLC35F2, CLDND1, TRIM3, TMEM156, IFNGR2, F11R, CLTA, RALA, DPP7, ARMCX3, RBM22, CLU, DNAJB9, ATP5MC2, HEXB, MCTP1, MXI1, ZFR, NSD3, TPBG, DRAM2, LXN, USP3,
COPS9, PTK2, P4HB, NTPCR, DLGAP4, MYL12B, ZDHHC9, DNAH14, HSBP1, SPSB3, POLR1D, MTIF2, ADA, ZNF467, GREB1, NR1D1, AARS1, CYBRD1, RPL21, TRIM11, GNL2, PAQR5, CREB3L2, HYAL2, LRRC42,
FSTL3, C19orf33, RNF7, SMNDC1, COPB1, SNX3, CTSH, PLPP2, MBD6, NDUFAB1, BTN2A1, CCDC85B, AMZ2, CTSB, CYFIP2, TNS4, SPAG9, LGALS3BP, ITFG1, ALS2CL, GNAS, UBAP1, EIF2B2, SLX9, CA12,
SLC44A1, SLC2A3, TACC2, PPIC, OS9, EEIG1, TM9SF2, ATP6V1E1, B3GAT3, CHCHD6, SDCBP, ADCK2, VEGFA, MYL12A, ZFAND1, TOP1MT, LGALSL, SERPINE1, ATP5IF1, GFER, RPP21, RPS3A, UBE2F, SDHD, BAG1,
ACSM3, ECE1, CEPT1, MAPK6, ABHD12, FASN, RHOG, RPL7A, ELL2, STAT3, IMPDH2, KCNN4, CRTAP, RALGDS, NPM1, SERINC2, TBC1D7, RPS17, PSMA6, ZNF581, MDH2, SREBF2, ANKRD27, UBE2D3, TMEM39A,
PCBP1, SELENOF, TMSB10, PLSCR4, ITPK1, USF2, CARS1, LAMC1, R3HDM4, SELENOH, PLCD3, DUSP4, DDIT3, TAX1BP1, JAK1, BBS7, SLC9A7, BRD4, UBR4, SOX13, SEPTIN9, GTF2F2, SOCS3, RPN1, ADM,
TPT1, NR4A2, TOMM20, BTG1, NTHL1, TMEM35B, TMCC1, RPS14, SLPI, GAB2, PLAUR, AFAP1, RAB2B, AKR1C1, DENND5A, COX7A2, RPS27A, IRGQ, XPOT, EFNA1, TRIQK, RAB6A, ARL2, RAB11FIP4, STARD4,
ARL6IP5, C1QL1, MRC2, GATAD1, STC2, MAP1LC3B, P4HA2, METAP2, TDP2, NDUFB4, SLC25A5, YES1, PIGT, DDX59, NPEPL1, SOX8, CNIH1, RPL36AL, RAB11A, H3-3B, ARF1, TIMP1, DNAJC2, FBXO17, DCTN2,
RPL7, ANKRD13D, PSMG2, FBXW4, RPS7, OTUB1, PSMB9, ATP5MG, PLEKHM1, WASL, UNC93B1, COX7C, PTPRK, RPS9, COMMD7, RIOK3, ACBD5, RNASE1, AHCYL1, DDAH1, LIMS1, EIF3H, PPDPF, EIF2S3, DSPP,
MIF4GD, LACTB, GPAT3, HNRNPC, RAB3GAP1, ARRDC2, GRAMD1B, AMBP, TOMM7, MLST8, LSM12, EEF2, TSPAN31, PAIP2, SELENBP1, RBFOX3, RHEB, RASA4, LIX1L, LMBRD1, CCDC33, PRKD2, CD151, ELL, HSD3B7,
FDXR, SEL1L3, ARAF, RPL26, HTATIP2, GMNN, IDH1, NQO1, NINJ1, TP53INP1, COX14, RLIM, BCL6, SF3B6, PPP1R15A, TANK, RPL29, SCCPDH, CIB4, PLK3, MRPS15, EDN2, ALDH1A1, NDUFS8, SERP1,
RAB5IF, KRT8, SEC62, WBP1, COL5A2, LPGAT1, TICAM1, AKIP1, SHISA5, HEXIM1, ISG15, ATF4, SMIM7, IER5L, BFAR, BIRC3, OSMR, UBTD1, MMADHC, EPHA2, MGST2, PDLIM1, EIF3E, COXFA4, RPS13,
FA2H, CIAO2B, CTSL, CANX, SCD, PTEN, YY1AP1, PKD1, PINK1, TBC1D8, NFE2L1, GPD2, TSPAN3, CPNE4, HAPSTR1, KRTCAP2, NFKBIA, STT3A, LAMTOR5, TMEM59, TMBIM1, COPS2, RPL5, NBR1, CNBP,
DALRD3, TMED9, TAFAZZIN, CCSER2, FLNA, ROMO1, NUFIP2, TNFRSF10B, OST4, ZNF280D, TMED4, CSNK1E, ACSL4, RBM18, TOR4A, YBX3, COPE, SLC27A2, TRIM13, SF3A1, GOLGA2, NSA2, IRF2, DCTN6, CLN8,
CCPG1, ACSF2, SND1, CLIC1, C12orf57, TDRP, CCDC107, GRB7, ADGRG6, ANXA3, PXMP2, SLC3A2, SNRPN, NRCAM, PNN, YARS1, GADD45A, NOP10, CCDC9, RPS5, PER2, B4GALT4, NDUFAF2, KDELR2, PHF1,
LIPH, GFPT1, PLA2G4A, ACSS2, SH3PXD2A, LAMP1, PITPNC1, NAMPT, H1-10, MYDGF, OPN3, C1R, COA8, PTPRH, STX1A, BUD23, RETSAT, DMRTA1, UGP2, APLP2, PRAF2, RAB34, CFAP68, CHST7, BBLN,
ARCN1, ECI1, STK24, LLGL2, VTI1B, ERGIC3, EEF1D, STX16, QSOX1, HLA-A, YWHAH, SLC2A1, PITX1, TXNDC12, RPL37A, SCNN1A, NOCT, TMBIM6, METTL9, RBCK1, BHLHE40, MAP1B, CARD19, PARP16, GDI1,
UBE2M, ACSL3, PABPC1, PCK2, RPL12, GPRC5B, NOA1, ZFAND2A, TMEM164, GNB2, WIPF1, ATP5F1E, ALCAM, CCNI, PLOD3, PDIA6, RPL18, PRCP, OCRL, MAP4K4, SCAF1, RPS24, WDFY1, RNF215, RPL18A,
GMPR2, ZNF579, RPL22, TIAL1, RPL22L1, LMAN2, SCPEP1, ALDH3A2, RPS27L, TNFRSF12A, RPS8, TARS1, TMCO6, GPRC5A, RPL17-C18orf32, COG5, NPY4R2, RFK, HLA-C, LAMA4, CYP4F11, RPS16, MANBAL, NHP2, GPX4,
YIF1B, NECTIN2, SLC66A3

Down-regulated or lower (1164):
AAK1, ABCB1, ABCC2, ABCD3, ABCF1, ABR, ACAD9, ACP2, ADAM8, ADAMTS15, ADAMTS9, ADAR, ADGRA3, ADGRL2, ADH1B, ADSL, AEBP1, AFAP1L2, AFF1, AGGF1, AGO1, AGPAT3, AIRIM, AK4, AKAP8,
AKAP8L, ALDH1B1, ALPK2, AMOTL1, ANAPC5, ANKFY1, ANKRD17, ANKRD28, ANKRD30A, ANKRD33B, ANKRD52, ANKS6, ANLN, ANP32E, ANTXR1, ANXA1, AP1G1, AP5B1, AP5M1, APAF1, APBB1IP, APOL2, AQR, AREG, AREL1,
ARHGAP11A, ARHGAP12, ARHGAP21, ARHGAP29, ARHGAP35, ARHGAP39, ARHGEF17, ARHGEF25, ARHGEF39, ARHGEF40, ARHGEF9, ARID1A, ARID4A, ARID4B, ARID5B, ARPIN-AP3S2, ARSJ, ASB13, ASB6, ASF1A, ASF1B, ASPM, ASXL1, ATAD2, ATF7IP,
ATG2B, ATP10A, ATP11A, ATP11C, ATP8B2, ATRNL1, ATXN7L3, ATXN7L3B, AURKA, AXIN2, B3GALT5, B4GALNT1, B4GALT6, BAHCC1, BAMBI, BARD1, BBX, BCDIN3D, BCL9, BCR, BICC1, BLM, BLOC1S3, BMP4, BRCA1,
BRCC3, BRD3, BRD3OS, BRD9, BRF1, BRI3BP, BRIP1, BTBD7, BUB1B, C14orf119, C19orf12, C5, C5orf24, C6orf62, CABLES1, CACNA2D3, CACNB1, CACNG4, CALM1, CASP2, CASP6, CASP8, CASP8AP2, CASTOR2, CBX5,
CCAR2, CCDC137, CCDC57, CCDC61, CCDC71L, CCDC77, CCDC80, CCNB1, CCNF, CCNY, CD24, CDC25A, CDC42BPB, CDC42EP3, CDC6, CDCA3, CDCA8, CDH2, CDK12, CDK13, CDK5R1, CDK6, CDKN2C, CEACAM19, CELSR1,
CEMIP2, CENPE, CENPF, CENPI, CENPO, CENPT, CEP162, CEP192, CEP250, CEP41, CERK, CES2, CFAP44, CHAF1A, CHAF1B, CHD6, CHD8, CHD9, CHMP1A, CHPF2, CHST10, CHSY1, CHTF8, CIP2A, CITED2,
CKAP2, CKAP2L, CLBA1, CLSPN, CMC4, CNKSR3, CNOT1, CNOT12, CNOT6, CNTN1, CNTNAP1, CNTNAP3, CNTROB, COA7, COASY, COG8, COL12A1, COL20A1, COL5A1, CPAP, CPSF6, CPSF7, CRAMP1, CREBBP, CSGALNACT1,
CSK, CSTF2, CSTF2T, CSTF3, CTBP1, CTBP2, CTNNB1, CTR9, CTTN, CUL2, CUL4A, CUL5, CUL9, CYBC1, CYP2R1, CYP3A5, CYREN, DACT2, DAPK1, DARS2, DBNL, DCBLD2, DCDC2, DCLRE1C, DDX11,
DDX23, DDX42, DDX46, DDX5, DDX52, DDX56, DENND5B, DEPDC1, DEPDC1B, DERPC, DGCR8, DHDDS, DHFR, DHODH, DHRS2, DHTKD1, DHX16, DHX33, DHX36, DHX57, DHX9, DIDO1, DIXDC1, DKC1, DKK1,
DNAAF5, DNAJC11, DNAJC14, DNAJC5, DNMT1, DOCK5, DOLK, DOT1L, DPEP3, DPP8, DPY19L4, DPYSL3, DROSHA, DSN1, DTX4, DUSP14, DUSP6, DYNLL1, DYRK1B, DZIP3, E2F3, E2F6, E2F8, EBNA1BP2, EDAR,
EDC4, EDIL3, EDN1, EEF2K, EFNB1, EFTUD2, EGR1, EHMT1, EID1, EID2, EIF1AD, EIF3B, EIF4EBP2, EIF4G1, EIF4G2, EIF5, EMP2, ENC1, ENOSF1, ENOX2, ENTHD1, EP300, EPN2, ERBIN, ERC1,
ERCC6L, ESCO2, ESPL1, ETV6, EVC, EWSR1, EXOC3, EXOC7, EXOSC2, EXTL3, F8A1, FAAP100, FADD, FAHD1, FAM120AOS, FAM120B, FAM193A, FAM20C, FAM32A, FANCA, FANCD2, FANCI, FANCL, FANCM, FARP2,
FARSA, FASTKD1, FAT1, FBH1, FBN2, FBRSL1, FBXO28, FBXO34, FBXO5, FBXW10B, FBXW2, FEN1, FERMT1, FERRY3, FGFR1, FIGNL1, FIRRM, FJX1, FLRT3, FOS, FOSL2, FOXF2, FOXL1, FOXP1, FOXRED2,
FRMD4A, FRYL, FTSJ3, FUS, FZD2, FZR1, G3BP1, GALNT15, GATA4, GATD1, GEN1, GGA2, GGT5, GIGYF1, GINS1, GINS3, GINS4, GIT2, GLDC, GLI2, GLYR1, GMCL1, GNA12, GNB4, GOLGA1,
GOLGA8A, GOLGB1, GOLIM4, GON4L, GOPC, GPAM, GPATCH8, GPR161, GRIK5, GRWD1, GSK3B, GTF2E1, GTF2H3, GTF3C4, GTPBP2, GTPBP3, GTPBP4, GTSE1, H2AX, H2AZ1, HAT1, HAUS5, HAUS6, HAVCR1, HCFC1,
HCN4, HDAC4, HEG1, HELZ, HERC2, HGH1, HIF1AN, HIPK1, HIPK2, HIPK3, HIRA, HJURP, HLTF, HMCN1, HMGB3, HMMR, HNRNPAB, HNRNPM, HNRNPUL2, HOOK3, HOXB13, HPS6, HS6ST1, HSDL1, HSP90AA1,
HSPA14, HTATSF1, HYCC1, HYLS1, ICE1, ICE2, IFFO2, IFIT5, IFT54, IFT56, IFT70A, IGF1R, IGFBP1, IGFBP3, IGSF3, IKBKG, IL18BP, ILF2, INA, INCENP, INHBB, INO80, INTS2, INTS5, IPO8,
IPO9, IQCE, IREB2, IRS1, IRX5, ITGB6, IVNS1ABP, JAG2, JARID2, JCAD, KANK2, KAT14, KAT2B, KBTBD4, KCNH3, KCTD1, KCTD15, KCTD20, KDM2B, KDM5A, KHSRP, KIAA0232, KIAA0586, KIAA1217, KIF11,
KIF13A, KIF14, KIF15, KIF18B, KIF1B, KIF20A, KIF20B, KIF23, KIF4A, KIFBP, KIFC1, KIN, KLHL20, KLHL29, KMT2A, KMT2D, KMT2E, KNL1, KNTC1, KPNA2, KRI1, KRTAP11-1, L3HYPDH, L3MBTL2, LACTB2,
LARP1, LARP4, LARP4B, LBR, LCMT2, LDB2, LETM1, LGR4, LLPH, LMNB1, LMNB2, LMTK2, LNPEP, LPCAT1, LRCH4, LRIF1, LRIG1, LRRC45, LRRN2, LRSAM1, LTO1, LYRM2, MAEA, MAK16, MALT1,
MAN1A2, MAP2K4, MAP2K6, MAP3K1, MAPK7, MAVS, MBD4, MCM10, MCM3, MCM5, MCM7, MCM8, MCRS1, MDGA1, MEGF9, MEN1, MEPCE, METAP1, METTL13, MEX3A, MEX3B, MGA, MGAT5, MGME1, MIPEP,
MIS18BP1, MKI67, MLH3, MLLT1, MLLT10, MLLT6, MMP19, MMP2, MOGAT2, MOK, MPG, MRFAP1L1, MRM1, MRPL1, MRPL35, MRPS31, MRTFA, MRTFB, MSH2, MSH6, MTA2, MTCL1, MTCL2, MTG2, MTR,
MTREX, MTRFR, MTUS1, MVB12B, MYBBP1A, MYBL2, MYH10, MYLK, MYO10, MYO9B, N4BP1, N4BP2, NAA40, NACC1, NACC2, NAPRT, NASP, NAV1, NAV2, NBPF10, NBPF14, NBPF15, NBPF19, NBPF20, NBPF3,
NCAPD2, NCAPD3, NCAPG2, NCBP1, NCBP3, NCLN, NCOA5, NDST1, NECTIN1, NEDD9, NEIL2, NEK4, NEMP1, NFIB, NKD1, NKX2-4, NLRP2, NLRP2B, NNMT, NOL6, NOL8, NOLC1, NOM1, NOP16, NOP56,
NOP58, NOTCH2, NOTCH2NLB, NPLOC4, NR2F1, NR2F2, NR5A2, NREP, NRIP1, NRP1, NRXN3, NSD1, NSD2, NSUN2, NSUN3, NSUN6, NT5DC2, NUP155, NUP188, NUP210, NUP214, NUP35, NUP37, NUP62, NUP88,
NXPE3, OSBPL8, OXSR1, PABIR2, PADI2, PAFAH1B1, PAFAH1B2, PALD1, PAQR4, PARG, PARP1, PARP4, PBRM1, PBX1, PCDH9, PCGF3, PCMTD2, PCNT, PCNX1, PCNX3, PCNX4, PDCD11, PDE10A, PDE3A, PDE4D,
PDE7B, PDGFC, PDK3, PDPK1, PDS5B, PDXK, PDZD8, PEG10, PEX12, PFAS, PFKFB3, PHAF1, PHF12, PHF23, PHLDB1, PHRF1, PHTF1, PIAS1, PIGW, PIK3R1, PIK3R4, PIP4K2B, PITPNA, PKDCC, PLAGL2,
PLCG1, PLCH1, PLCXD2, PLEKHG4, PLEKHG4B, PLEKHO1, PLK1, PLK2, PLK4, PLXNA1, PMEPA1, PMS2, PNMA1, PNMA2, POC1A, POFUT1, POGZ, POLA2, POLE, POLE2, POLH, POLK, POLR1A, POLR2D, POLR3A,
POM121, POM121C, POMK, POP5, PPHLN1, PPIF, PPIL2, PPIP5K1, PPM1B, PPM1H, PPP1R10, PPP2R1B, PPP4R1, PPP6R2, PPP6R3, PRAME, PRC1, PRICKLE1, PRKD2, PRKD3, PRKDC, PRMT2IP, PRMT5, PROSER3, PRPF19,
PRPF6, PRR12, PRR14L, PRRC2A, PRRC2B, PSMA3, PSMD1, PSME3, PTCH1, PTER, PTGR3, PTPN13, PTPN21, PTPRG, PUM1, PUM2, PUS7, PUS7L, PYDC1, QRICH1, QSER1, QTRT2, RAB11FIP3, RAB33B, RAB35,
RAD17, RAD51, RAD51AP1, RALGPS2, RAPGEF2, RASAL2, RASGRF2, RASSF10, RASSF2, RASSF8, RAVER1, RBBP6, RBBP9, RBM12, RBM12B, RBM17, RBM23, RBM26, RBP4, RBSN, RCC2, RECQL4, RECQL5, RELCH, RFWD3,
RFX5, RGS2, RHBDL3, RIC8A, RIN3, RIOX1, RMI2, RNASE3, RNF121, RNF150, RNF182, RNF216, RNF26, RNF43, ROCK2, RPGRIP1L, RPL7L1, RPP25, RPS6KB1, RPUSD2, RRM2, RRP15, RRP7A, RSBN1L, RTL6,
RUNDC1, S1PR5, SACK1D, SACK1H, SAFB, SART3, SASH1, SAXO6, SBNO1, SCAMP4, SCAMP5, SCN9A, SCYL3, SEC16A, SEPHS2, SESN2, SETD1B, SETD7, SETX, SF1, SF3B3, SF3B4, SFMBT2, SFPQ, SFRP1,
SFT2D2, SFXN2, SGK1, SGK3, SGSM2, SH2D4A, SH3BP5L, SH3PXD2B, SHCBP1, SHMT1, SIN3A, SIN3B, SIPA1L3, SIRPA, SIRT5, SIX1, SKA2, SKA3, SKIDA1, SLC16A13, SLC22A23, SLC25A13, SLC25A24, SLC25A41, SLC25A44,
SLC25A46, SLC26A2, SLC30A6, SLC35B4, SLC36A1, SLC37A3, SLC38A1, SLC38A2, SLC38A7, SLC45A4, SLC6A17, SLC7A11, SLC9A8, SLF1, SLF2, SMAD6, SMARCA1, SMARCC1, SMC1A, SMC3, SMC4, SMPX, SNAPC4, SNPH, SON,
SOS1, SOX12, SOX4, SPC24, SPCS3, SPECC1, SPNS1, SPOCK1, SPPL2A, SRCAP, SRGAP2, SRGAP2B, SRRD, SRRT, SRSF2, SRSF3, SRSF5, SRSF6, SRSF7, SRSF8, SS18L1, SSH2, SSX2IP, ST3GAL2, STARD7,
STARD8, STAT2, STAT6, STIL, STIM2, STIP1, STMN1, STOX2, STRIP1, STXBP5, SUDS3, SUFU, SULT1C4, SUPT16H, SUPT6H, SURF6, SUZ12, SYNCRIP, SYNE1, SYNM, SYNRG, SYT15B, SYTL2, TADA2A, TAF15,
TAF1C, TAF6L, TAOK1, TARDBP, TASOR, TBC1D13, TBC1D16, TBC1D24, TBL1X, TCF19, TCF7, TCF7L2, TEAD1, TELO2, TENM3, TENT4A, TEPSIN, TET3, TFAM, TFIP11, TGFBR2, TGFBRAP1, TGIF2, THAP12, THBS1,
THRAP3, THUMPD3, TIA1, TICRR, TIMM21, TIPIN, TJP1, TLE3, TLNRD1, TMEM140, TMPO, TMTC3, TMX1, TNFRSF21, TNNC1, TNRC18, TNRC6A, TNS3, TOGARAM1, TONSL, TOP2B, TOP3A, TOPORS, TOR1B, TP53BP1,
TPCN2, TPR, TRA2B, TRAF3, TRAK2, TRAPPC10, TRIM26, TRIM27, TRIM44, TRIM56, TRIM59, TRIM65, TRIM66, TRMT10C, TRMT1L, TRMT61B, TRNT1, TROAP, TSFM, TSHZ1, TSPYL1, TSPYL5, TSR1, TSTD2, TTC31,
TTC5, TTF2, TTPAL, TUBA1A, TUBB4A, TUBB4B, TUBB6, TUT1, TWNK, TYW2, U2SURP, UBAP2, UBE3B, UBE3C, UBL4A, UBN1, UBP1, UBQLN2, UBTF, UGGT1, UGT1A1, UHRF1, UMPS, UPF2, URB2,
USP1, USP13, USP22, USP40, USP6NL, UTP20, UTP3, UXT, VANGL1, VAPB, VASH1, VCP, VDAC3, VMP1, VPS13D, VPS36, VRK1, WAPL, WARS1, WASHC5, WBP1L, WBP4, WDHD1, WDR11, WDR24,
WDR35, WDR5, WDR73, WDR76, WDR77, WDR81, WDR82, WDR90, WNT3, WRAP53, WRN, WSB1, WWC1, WWC3, XPO1, XPO4, XRCC2, XRCC3, YLPM1, ZBED1, ZBED3, ZBED4, ZBED5, ZBED8, ZBTB38,
ZBTB45, ZC3H4, ZCCHC14, ZCCHC3, ZDHHC5, ZFHX4, ZFP41, ZFP62, ZFTA, ZFX, ZFYVE16, ZKSCAN1, ZKSCAN5, ZMYM1, ZMYM3, ZMYM4, ZMYND8, ZNF107, ZNF189, ZNF207, ZNF212, ZNF229, ZNF234, ZNF248, ZNF260,
ZNF268, ZNF281, ZNF300, ZNF302, ZNF362, ZNF395, ZNF41, ZNF445, ZNF45, ZNF469, ZNF488, ZNF503, ZNF510, ZNF512B, ZNF566, ZNF572, ZNF606, ZNF618, ZNF629, ZNF638, ZNF646, ZNF655, ZNF658, ZNF687, ZNF714,
ZNF740, ZNF75D, ZNF764, ZNF8, ZNF827, ZNF839, ZNF84, ZNRF3, ZSCAN22, ZSCAN29, ZSCAN5A, ZSWIM1, ZWINT, ZZEF1

Gene set: GSE146982 4 V 1 METFORMIN HUMAN
Study: GSE146982
